BRD-K95192796
Homo sapiens, Harmonizome dataset LINCS L1000 CMAP Chemical Perturbation Consensus Signatures

Set type: small molecule perturbation
Association: gene-small molecule associations by differential expression of gene following small molecule perturbation
Measurement: gene expression by L1000 assay

Increased expression (295):
EXOSC1, AKAP5, EIF2D, RUNX2, KCNJ14, TACR1, HCRTR1, ZNF550, GP2, PPP4R2, CDH15, FGF22, CYP24A1, CXCL5, F2RL3, ASMTL-AS1, NYX, CSF2RB, RYR3, LARS1, TSPAN12, GTF2I, LATS1, ESR1, DNAAF2,
ZBTB33, FZD8, TEX15, LSM14A, PUF60, GPR157, CHML, PDE7B, ZNF749, MPIG6B, TECTA, CHST2, CNR1, AP4E1, ZNF711, WSCD1, ZNF157, CRYAA, FUT8, GATA1, ZBTB38, GCLM, QTRT1, IL18R1, HNRNPA3P1,
NABP1, MSH4, XIAP, SLAMF1, PCDHGA1, GYPE, SUV39H2, IL26, IL2RB, MSX2, GPR50, HOXD12, CYP19A1, FBXW10B, TAF5L, HMGXB4, SEC14L3, RFX1, MAGEC3, ARHGAP26, CCDC85B, DKK4, ZNF234, ERICH1, KLF1,
TBC1D22B, OR2W1, PSG4, WWOX, SCARF1, CHRNA1, CDC14A, ACSS3, RDH14, PDK1, GRIK4, TSPAN2, ICAM4, SCN7A, TBX4, POLR1F, KIAA1614, CXCL1, GFI1B, PPFIA4, KEAP1, CXCL6, PRR7, RABIF, ADAMTS7,
TCP10L, S100A6, CHRNG, HIC1, SLC24A2, PLPP3, HCN2, MPG, IL33, DNAH2, H2AZ1, MAX, FEN1, ITGA2B, OR2J2, SMG7, MNDA, CDKL1, ACKR2, NMBR, METAP1, PDX1, BTC, MTPAP, TTC28,
H2BC15, TAS2R9, RNASE3, TRPC4, SLC6A13, GNL3L, SPICE1, CHST7, DPP4, KCNJ9, SLC10A2, OLAH, EFNB2, NPR3, CDYL, ZNF696, BRD7P3, HAS2, STEAP4, OLFML2A, GAST, KEL, MRAP, PPM1A, CHD2,
ZNF471, IL5, VSX1, ALDH3A2, DEXI, HIPK3, PAIP1, MS4A2, CD2BP2, HBD, RNASE2, IFNA1, NHERF2, ETV3, YTHDF1, PAPPA, SLC19A4P, DGKQ, RAB9BP1, MAFK, PTPN4, SRRM2, CST1, SLC25A37, LRRC37A4P,
RSL1D1, RNF208, PODXL, CMAHP, TRPC5, TTC27, OR6A2, FXN, CDK3, TSHR, CCL15, CTF1, RAB35, GYPC, TMSB4Y, SOX14, RFX7, MROH7, MFHAS1, CDX2, CLK4, OTOF, OR2F1, ZKSCAN8, KLRB1,
TAS2R10, P2RY2, NR5A1, CXCL3, ABHD17B, UBE2K, ZNF702P, ALOX5AP, AIF1, MAPK14, SIGLEC8, PRKCQ, SMIM7, SLC9A3, JHY, METRN, MYOD1, GPR25, SCAND1, CUTA, CCDC51, ELP5, MEP1B, TCEAL1, PPP2R5E,
S100A10, ANKRD34C, HS3ST3B1, KCNJ3, IFNW1, NR1D2, UBE2J1, KRT38, MRPS18C, GCM2, EMX2, GRIK3, MYO3A, LHX5, NDST4, IREB2, SYNJ2, TZMP1, PLA2R1, PTPN12, CCR4, DECR2, UNKL, PPBPP2, LCP2,
KCTD20, GMEB2, SULT1E1, CEBPD, NDUFAF7, KCNC4, NAA15, LDHB, PDE6B, PRL, C1orf174, OR1A1, PCDHB1, OPRK1, YAP1, MRPL33, ZNF250, AICDA, CD300A, URI1, RNASEH2B, GPR88, TRIM58, BCAS3, ENOSF1,
FOXE1, AOAH, CCND2, CCDC88C, PLEK, IL17B, ZBTB7C, TRIM3, CDADC1, AVP, FUT7, GJD2, CLASRP, GNA13, P2RY1, PTPRJ, DYRK1A, LRRC14, PDLIM4, PPP4R3A

Decreased expression (262):
KIF5C, MAGEL2, NUP93, ATP6V0B, GNAI2, AZGP1, DSG2, FKBP4, ACVR1B, MAP3K3, PNLIPRP1, CDKN1A, RIMS3, ATP6V1F, PLA2G2A, IGSF3, SERINC5, LMBR1L, SFMBT1, MAD2L1BP, RUNDC3A, DGKA, ECHS1, HSPH1, ATAT1,
COG4, EFNA3, OCRL, GLT8D2, BCAP31, CHMP6, RAB6B, CYFIP2, INPP5A, CRCT1, LYPD3, CCDC92, CERS6, RUFY2, GPRASP1, ATP10D, SLC25A28, SLC38A7, TAOK3, CLEC10A, TMEM74B, PPP1R7, SNX10, H3-3B, F3,
NANS, ATOSB, RAB5B, FILIP1L, CDK5R1, CDS2, DUS2, ATP6V0E2, NAGK, ORMDL2, PANK2, SIRT7, BEX1, ABHD3, SLC12A5, TIMM17B, SEPTIN6, HPX, PRR13, BORCS6, MFAP4, MT1HL1, SORBS1, CDO1, SLC17A7,
EIF2B5, DCXR, COLGALT1, PLK3, SLC1A4, SMARCC1, PPIP5K1, ZDHHC13, DCTN1, TM4SF5, UBE2L6, TRIM27, CEP131, MAP3K9, HSD17B4, COQ8A, ATP1A2, GNAO1, HSP90AA1, ATP6V1B2, ELAVL4, FAM131B, BCL9, ASCC1, B4GAT1,
OR7A17, CEPT1, PLCL2, COL2A1, DNPEP, PHKG2, GLI3, CACNA1G, MIA3, ANPEP, VSNL1, GLB1, MAGED2, NIT1, AARSD1, CPB2, ULBP2, KLHL36, ARHGEF10L, SLC2A11, WBP1L, OS9, POLR2E, ACOT7, AP1G2,
ARHGEF4, CHCHD7, CCT3, LMAN2L, C2orf72, SHTN1, PJA1, CIB1, GPR137B, TMEM127, PEG10, TMEM208, AEBP1, GBP2, FGF13, DOK2, DPEP2, ADCY1, RAD9A, SLC31A2, UBE2V1, ZNF804A, TRAFD1, PPP4R4, DPF1,
ZNF671, PCOLCE2, HSPBAP1, SERPINA3, DCLRE1C, TIMM23, STUM, RAMP3, FYCO1, ITGA5, VPS35, WSB2, PDCD4, ABHD4, PRKACB, AACS, FBLN1, GAS7, PCK1, GOLM1, OAZ1, IKBKG, ITIH3, ARMH3, MYD88,
SCN3B, TPP2, CAMK2G, TCEAL2, F5, SEMA4F, DDX25, DUSP26, MT1H, PLPPR4, CYB5R3, USP4, TRPC4AP, PRSS3, MAPT, COPG1, MCCC1, PDE6D, SLC38A1, SPR, RNFT2, ITM2A, YIPF3, EPO, PLPPR1,
STOML1, IL1R2, KLHL25, ANGPTL8, IFNGR2, HOXC6, POP1, NFYC, COL14A1, RTN1, BMP3, LINC03124, TMUB2, TIMP2, CBFA2T2, GABARAPL1, CAND2, GABBR1, RNF2, KLHDC4, FBLN2, TCL1B, PER1, TMEM255A, CES1,
WIF1, CUL4B, EEF1A1, TMBIM1, NDUFAF3, HACD2, MYOC, SYN1, ZNF821, BCL2L2, MID1IP1, PCBD1, RPS15, NT5C2, APOH, MNMIP1, EMP1, AMFR, BTAF1, ATP2B2, PEX2, HPCAL1, GYG2, KCTD9, PAK6,
RNF41, HOXC4, PLA2G15, CNOT9, NSF, TAX1BP1, ZDHHC3, LAPTM4A, CTC1, AUP1, TPRA1, CIRBP
